Organism: Homo sapiens
Source: Harmonizome dataset Tahoe Therapeutics Tahoe 100M Perturbation Atlas
Set type: drug perturbation
Association: gene-drug perturbation associations by differential expression of gene following drug perturbation
Measurement: gene expression by RNA-seq

Increased expression (100):
COL6A3 IGFBP3 NDRG1 PLOD2 CALR COL5A1 CDH13 SPOCK1 TGFBI TIMP3 TRIO HSPA5 HSP90B1 EXT1 KCNMA1 EEF2 ACTG1 MYH9 TMSB4X LDHA PDE10A ASPH NALF1 DCBLD2 BHLHE40
ASAP1 TMSB10 LOC112694756 CANX SLC5A3 ENO1 PTPRG MACF1 ITPR1 UBR5 SLC6A6 SDC2 PAG1 HYOU1 AGAP1 CAP1 COL7A1 TNS1 EPHB1 KDM3A ADAMTS6 SEC61A1 GBE1 COL1A1 CAMTA1
ATXN1 NAV1 PSD3 PRKCA MICAL2 APP SQSTM1 EGFR P4HA2 CMIP RUNX1 PRELID2 APOL2 FMNL2 NCOR2 CAVIN1 SLC24A3 LMNA DPYSL2 GFPT1 DOCK5 FBN1 HDAC9 FYN PTTG1IP
MED15 FGFR1 ADM GRB10 HNRNPH1 HLA-C FAM162A IARS1 FOXP1 ITGA5 RPL35A CPNE1 PDIA5 HMBOX1 NHS PTK2 SERPINE2 HIPK2 PRSS23 UBR4 ARHGAP35 HLA-B AP2M1 RBFOX2 PTP4A2

Decreased expression (100):
- FN1 (fibronectin 1)
- GAPDH (glyceraldehyde-3-phosphate dehydrogenase)
- CXCL8 (C-X-C motif chemokine ligand 8)
- MT2A (metallothionein 2A)
- SPARC (secreted protein acidic and cysteine rich)
- NKAIN3 (sodium/potassium transporting ATPase interacting 3)
- CD44 (CD44 molecule (IN blood group))
- POSTN (periostin)
- TFPI (tissue factor pathway inhibitor)
- ITGB1 (integrin subunit beta 1)
- PABPC1 (poly(A) binding protein cytoplasmic 1)
- HSP90AB1 (heat shock protein 90 alpha family class B member 1)
- PALLD (palladin, cytoskeletal associated protein)
- MBNL1 (muscleblind like splicing regulator 1)
- RPS6 (ribosomal protein S6)
- SLC39A14 (solute carrier family 39 member 14)
- ITGA2 (integrin subunit alpha 2)
- KMT2E (lysine methyltransferase 2E (inactive))
- TM4SF1 (transmembrane 4 L six family member 1)
- VCL (vinculin)
- PDLIM5 (PDZ and LIM domain 5)
- PARP14 (poly(ADP-ribose) polymerase family member 14)
- HSP90AA1 (heat shock protein 90 alpha family class A member 1)
- HMGA1 (high mobility group AT-hook 1)
- EGR1 (early growth response 1)
- TOP2A (DNA topoisomerase II alpha)
- FTH1 (ferritin heavy chain 1)
- EDIL3 (EGF like and discoidin domains 3)
- PDIA3 (protein disulfide isomerase family A member 3)
- PTPN12 (protein tyrosine phosphatase non-receptor type 12)
- CYB5R3 (cytochrome b5 reductase 3)
- TAPBP (TAP binding protein)
- RASA2 (RAS p21 protein activator 2)
- IGFBP7 (insulin like growth factor binding protein 7)
- VMP1 (vacuole membrane protein 1)
- SQLE (squalene epoxidase)
- UBC (ubiquitin C)
- SERPINE1 (serpin family E member 1)
- VPS13B (vacuolar protein sorting 13 homolog B)
- DPYSL3 (dihydropyrimidinase like 3)
- EIF2AK2 (eukaryotic translation initiation factor 2 alpha kinase 2)
- CCND1 (cyclin D1)
- CSF1 (colony stimulating factor 1)
- PKM (pyruvate kinase M1/2)
- TIMP1 (TIMP metallopeptidase inhibitor 1)
- ANKRD12 (ankyrin repeat domain 12)
- RAP1B (RAP1B, member of RAS oncogene family)
- DSTN (destrin, actin depolymerizing factor)
- WASF2 (WASP family member 2)
- LIMA1 (LIM domain and actin binding 1)
- LOX (lysyl oxidase)
- GOLGA4 (golgin A4)
- COL4A1 (collagen type IV alpha 1 chain)
- NRP1 (neuropilin 1)
- NRIP1 (nuclear receptor interacting protein 1)
- S100A10 (S100 calcium binding protein A10)
- ADAM17 (ADAM metallopeptidase domain 17)
- ANTXR2 (ANTXR cell adhesion molecule 2)
- ATP2B4 (ATPase plasma membrane Ca2+ transporting 4)
- ICAM1 (intercellular adhesion molecule 1)
- CASK (calcium/calmodulin dependent serine protein kinase)
- RPL23 (ribosomal protein L23)
- ZNF292 (zinc finger protein 292)
- LGALS1 (galectin 1)
- SAMD9 (sterile alpha motif domain containing 9)
- RIPK2 (receptor interacting serine/threonine kinase 2)
- VIM (vimentin)
- COG5 (component of oligomeric golgi complex 5)
- HAS2 (hyaluronan synthase 2)
- SMAD3 (SMAD family member 3)
- CLIC4 (CLIC family member 4)
- CCDC88A (coiled-coil and HOOK domain protein 88A)
- LAMC1 (laminin subunit gamma 1)
- PLSCR1 (phospholipid scramblase 1)
- PHLDA1 (pleckstrin homology like domain family A member 1)
- RARS1 (arginyl-tRNA synthetase 1)
- CCNL1 (cyclin L1)
- RICTOR (RPTOR independent companion of MTOR complex 2)
- LAMB1 (laminin subunit beta 1)
- DPYD (dihydropyrimidine dehydrogenase)
- IRF1 (interferon regulatory factor 1)
- LOC102724023 (glutamine amidotransferase class 1 domain containing 3B)
- RPL8 (ribosomal protein L8)
- ECE1 (endothelin converting enzyme 1)
- SRSF11 (serine and arginine rich splicing factor 11)
- PPFIBP1 (PPFIB scaffold protein 1)
- MAP1B (microtubule associated protein 1B)
- STC1 (stanniocalcin 1)
- HMGCS1 (3-hydroxy-3-methylglutaryl-CoA synthase 1)
- ST3GAL1 (ST3 beta-galactoside alpha-2,3-sialyltransferase 1)
- JAK2 (Janus kinase 2)
- MX2 (MX dynamin like GTPase 2)
- MKI67 (marker of proliferation Ki-67)
- WNT5A (Wnt family member 5A)
- CDH2 (cadherin 2)
- ITGAV (integrin subunit alpha V)
- ADAM9 (ADAM metallopeptidase domain 9)
- RPS11 (ribosomal protein S11)
- ANKRD28 (ankyrin repeat domain 28)
- TMEM123 (transmembrane protein 123)

Gene list: Riluzole hydrochloride_HS-578T
Riluzole hydrochloride perturbation in HS-578T cell line (Tahoe Therapeutics)
